# FAM177A1

Organism: Homo sapiens
Source: CM4AI KOLF21J CRISPRi Gene Perturbation Atlas, Harmonizome

Up-regulated genes (284):
A1CF, ABCA4, ACOT12, ADAM8, ADAM9, ADAMTS18, ADAMTSL2, ALOX15, APLNR, AQP6, ARHGEF2, ARSH, ARSI, ASB10, ASIC3, B3GNT3, B3GNT8, BIRC3, BMX, BNIP2, C19orf47, C19orf84, C1orf202, C3, C9,
CABCOCO1, CALHM2, CAMK2N2, CAPN9, CAPS, CATSPERH, CCBE1, CCDC17, CCDC177, CCL27, CCN6, CCSER1, CD53, CEACAM21, CERKL, CFAP206, CFAP20DC, CFAP65, CFAP70, CFAP97D1, CFD, CFI, CFTR, CHTF8, CISH,
CIST1, CLCN1, CLCNKA, CLDN14, CNNM1, CNR2, COL15A1, COL20A1, CPB1, CRK, CSMD3, CTF1, CTSV, CXCL2, DACT3, DBH, DDX60, DENR, DGAT2L6, DKK3, DMP1, DMRTC1B, DPRX, DPYS, DSPP,
EID2B, EIF4E1B, ELF3, ELFN2, EMCN, ENTPD2, EPHX4, ERAS, EXTL2, EYA4, FAM107A, FAM153A, FAM91A1, FBXO15, FERMT1, FGF8, FMN1, FOXJ1, FPR1, GCOM1, GFY, GLI2, GLTPD2, GNAT2, GPD1L,
GPR83, GRTP1, GSTT2B, HAPLN1, HCST, HES3, HK3, HR, HRCT1, HTR3E, IFI27, IFITM10, IGFL2, IL36G, IRGM, JAZF1, JOSD2, KCNA3, KCNH3, KCNJ1, KIAA0586, KLF1, KLF5, KMT5A, KPNA3,
LARS2, LBX2, LELP1, LMOD1, LOC124903372, LRCH1, LRRIQ4, LY6K, LY6L, LYPD5, LYZL6, MAGI2, MB, MEIOSIN, MERTK, METAP1, MFAP4, MOCOS, MUC1, MUC19, MUC5B, MUC6, MUCL3, MYO1D, MYO7B,
MYSM1, NAPRT, NAV3, NCMAP, NEDD1, NFIC, NFKBIB, NHLH1, NNMT, NPB, NSG2, NT5DC4, NTF4, NUDT18, NUTM2D, NWD2, NXT1, OCM, OR10AG1, OR13G1, OR2AG2, OR52N2, OR5A2, PARP4, PCDHB14,
PEAK3, PFKL, PHACTR3, PHF8, PIH1D2, PLA2G2A, PLXNA2, PRDM1, PRR18, PRRT1B, PSME1, PTGFR, RAB40B, RANBP2, RBM10, RBM20, RBM42, RFPL2, RFX6, RHBDD3, RHOT2, RLN2, RNF39, RPA4, RSPO3,
RTL5, RTP1, SACK1A, SCN10A, SEL1L2, SEMA6C, SEPTIN12, SERPINA5, SFRP5, SH3BP1, SHISAL2A, SLC16A8, SLC22A16, SLC22A23, SLC45A2, SLC4A1, SLC51B, SLC6A12, SLC6A13, SLC6A7, SMIM38, SMIM47, SNX1, SOX18, SPACA9,
SPATA31F3, SPATA31H1, SPDYE4, SPEGNB, SPINK14, SPINK4, SPMAP1, SPMAP2L, ST8SIA2, SUN3, SYNJ2BP, SYT5, TACSTD2, TAS2R19, TDRD10, TEKTIP1, TEX13B, TGM1, THEM5, TLR2, TMEM116, TMEM178A, TMEM229A, TMEM275, TMEM54,
TMPRSS15, TNNI2, TNR, TRAF1, TRIM15, TRIM7, TRIM75, TRIM8, TSHZ1, TSNAX, TSPAN32, TUBB8, UBR3, UCN, UGT1A8, UPB1, UPK1A, URAD, UVSSA, UXS1, VEGFA, VEZF1, WFDC13, WFDC8, ZC3H12A,
ZFYVE26, ZGLP1, ZMYND10, ZNF132, ZNF230, ZNF239, ZNF575, ZNF639, ZSCAN5B
